# CPC005 HT29 24H-ly-294002-10.0

Organism: Homo sapiens
Source: Enrichr library LINCS L1000 Chem Pert
Set type: genes differentially expressed after treatment with a drug or compound
Resource: https://clue.io/

Up-regulated or higher (42):
AK2, ALOX5AP, APEH, ASPN, BAZ2A, BBS9, BCKDHB, C2CD2L, CAPN10, CCND2, CDX1, CEP104, CLN5, DCAF11, EDA, EI24, ESM1, FEN1, FZD9, GRWD1, GTF2H3, HSPG2, HSPH1, HUS1, ICAM2,
IL12A, ILK, ITFG1, MYO10, NPAS1, NPAS2, NRIP3, NUDT21, PPP2R5D, RETREG2, SKP1, SYNRG, TAF6, TCTA, UFM1, VIPAS39, WASHC3

Down-regulated or lower (27):
FKBP4 CHERP AURKA DAXX ANKRD1 DYRK1B NOS3 BUB1B AIMP2 CEP170 CLDN7 MTCL1 CD4 ABCA3 GMNN AQP1 HEMK1 PRKCI VAT1 CDC40 GDI2 CR2 DTNB CENPM TEX41
FMO2 SH3BP5
